CRCGN013_HEPG2_24H:G21
Homo sapiens, Harmonizome dataset Carcinogenome Chemical Perturbation Carcinogenicity Signatures

piperonyl-butoxide 10.0 um perturbation at 24 h in HEPG2 (Carcinogenome)

Set type: small molecule perturbation
Association: gene-small molecule perturbation associations by differential expression of gene following small molecule perturbation
Measurement: gene expression by L1000 assay

Increased expression (23):
- CHN1 (chimerin 1)
- ADGRE5 (adhesion G protein-coupled receptor E5)
- UBQLN2 (ubiquilin 2)
- E2F2 (E2F transcription factor 2)
- LCN2 (lipocalin 2)
- KCNK1 (potassium two pore domain channel subfamily K member 1)
- CDPF1 (cysteine rich DPF motif domain containing 1)
- TIAM1 (TIAM Rac1 associated GEF 1)
- HLA-DRA (major histocompatibility complex, class II, DR alpha)
- IKBKE (inhibitor of nuclear factor kappa B kinase subunit epsilon)
- MMP1 (matrix metallopeptidase 1)
- EZH2 (enhancer of zeste 2 polycomb repressive complex 2 subunit)
- CHEK2 (checkpoint kinase 2)
- CCL2 (C-C motif chemokine ligand 2)
- LOC122526780 (uncharacterized LOC122526780)
- LPAR2 (lysophosphatidic acid receptor 2)
- TCTA (T cell leukemia translocation altered)
- DNAJB2 (DnaJ heat shock protein family (Hsp40) member B2)
- NUDT9 (nudix hydrolase 9)
- FPGS (folylpolyglutamate synthase)
- DNMT3A (DNA methyltransferase 3 alpha)
- RAB11FIP1 (RAB11 family interacting protein 1)
- CHAC1 (ChaC glutathione specific gamma-glutamylcyclotransferase 1)

Decreased expression (19):
- GNAS (GNAS complex locus)
- PKIG (cAMP-dependent protein kinase inhibitor gamma)
- MRPS2 (mitochondrial ribosomal protein S2)
- ENOPH1 (enolase-phosphatase 1)
- TLCD3A (TLC domain containing 3A)
- ZNF586 (zinc finger protein 586)
- OXA1L (OXA1L mitochondrial inner membrane insertase)
- MAPK13 (mitogen-activated protein kinase 13)
- PCNA (proliferating cell nuclear antigen)
- G3BP1 (G3BP stress granule assembly factor 1)
- HMG20B (high mobility group 20B)
- CCNB2 (cyclin B2)
- ABCF1 (ATP binding cassette subfamily F member 1)
- UBE3C (ubiquitin protein ligase E3C)
- LAP3 (leucine aminopeptidase 3)
- PAEP (progestagen associated endometrial protein)
- TM9SF3 (transmembrane 9 superfamily member 3)
- CD320 (CD320 molecule)
- FHL2 (four and a half LIM domains 2)
